GSE173201 2 V 3 CISPLATIN HUMAN
Homo sapiens, Enrichr library RummaGEO DrugPerturbations 2025

Study: GSE173201
Set type: genes differentially expressed after treatment with a drug or compound
Resource: https://rummageo.com/

Up-regulated or higher (671):
HSPB7, SH3BP4, BCAS3, ARHGAP9, EPHA7, HDAC9, DIO3, GNG8, NLRC5, GPX7, EPHA5, KIRREL1, MID1IP1, TRIM49B, DST, CCDC33, FBLN2, PCDH11X, TLR3, FZD5, APOL2, NLGN4X, ING1, ARHGDIB, DNAJA4,
ITGAM, HRC, ZFP36, SERPINE1, ALX1, DHRS3, RDH10, TNFRSF18, SLC25A23, PALM3, LRRC10B, VEPH1, MRFAP1, HEY1, ATF4, NDUFA11, ITM2A, EPDR1, EN1, PCM1, GRIK1, GREB1L, OLFML1, TRPC4, ADGRG5,
DLX6, TIMP3, ASF1B, PARP14, PSMB8, FGL1, VMO1, CNN3, TOB1, FTL, FAM163A, UBE2V1, LNX1, PPP1R15B, ZDHHC2, ADAMTS6, SLC35H1, SLC3A2, FGF18, ZNF669, IER3, LTF, KDM4A, TBCC, PPP1R3B,
DMD, PRAMEF20, TAGLN, STRIP1, DZIP1, ZIC4, FREM2, RGS16, SUSD5, MXD1, LBP, IL21R, COX5B, FNBP1L, RHOB, SEMA6D, TLX3, CCR5, CSTF2T, PIGZ, ALPK2, IER5, IRF1, CLDN17, RCBTB1,
CCDC194, IFT57, TRIM49, APOL1, MBNL3, QPRT, NDUFB7, IFNG, PHC1, GPM6A, TMPPE, KLHL5, NAV3, MFGE8, METAP2, WARS1, C1orf52, TTLL1, FOXL2, HMGB2, RPS27L, KANK4, SCN9A, ZNF425, BAX,
GCNT4, FIGNL2, NAALAD2, CCRL2, PXDN, BTG2, CDPF1, H3Y2, XAF1, TRIR, CRISPLD1, S100A13, UNC5C, RIOX1, FGA, NES, RASGRP2, CLN5, NELL2, INA, SOX9, SERPINH1, APOL6, SALL2, BEND4,
CELF6, PNMA8B, ENO2, TRIM71, CCDC71L, PAGE1, ASXL3, KCNMA1, ATF5, SEC14L2, FBXO2, MSH6, MAP7D2, CXXC4, PI15, ZBTB39, GLCCI1, ETV3, SUN3, ATP1A4, TMTC1, H2BK1, ACTA2, HIGD2B, PLPP7,
NEK9, RNASEL, HLA-E, EPHA3, SLC27A6, DYNLL2, SH2D4A, LMNB1, GLYR1, FLNC, TTF2, CASZ1, SOX4, LIN28A, STAT1, HRAS, EIF4EBP1, CER1, UBC, NDNF, SHC3, NEFH, PTBP2, KLHL14, NRXN1,
PSD3, EXOSC8, COX6B1, TAF11L11, CXCR4, ESPN, CASP1, MTF2, CARD16, EEIG2, CELSR2, BAK1, PDZD2, MAB21L2, HOXD9, ZNF485, MMRN1, MSX1, ARHGAP28, RALGPS2, RGS1, PITX2, LRFN5, IGF1R, CYP1B1,
GPR152, TANC1, PNRC1, LONP1, EIF4B, BST2, FAM43A, TIMELESS, ONECUT2, PDGFRA, DACT3, ADAM19, FUBP3, TRIM69, SP140L, CEP41, PRDM8, LAYN, CCDC200, ENSA, SNRNP48, S1PR2, MAB21L1, DLL1, TMEM47,
AMBN, RUNX2, RFC3, CCDC80, CLCA2, ANO3, MUTYH, PPP2R2B, PRMT6, NFKBIA, INPP5B, SHROOM3, ID2, CBX5, TAF7, BDNF, DNM1, APOE, IRGC, DIPK2A, PALLD, ASS1, HLA-C, SLC7A2, ABCA1,
CRABP1, CA14, NKX6-1, HHATL, ZNF532, ERRFI1, MYMX, MOGAT3, INPP5E, FOS, PSPC1, GLT8D2, DLK1, LYSMD1, MAGED2, NQO1, GDAP1, SAT2, LAMA1, CEND1, SIX4, PCK2, UCP2, DTX3L, MEIS3,
C1orf21, FGFBP3, CDH10, GOLT1A, COX4I1, IFI35, PLAG1, SNCG, BTN3A2, CALD1, HSPA6, DTX3, ZBTB6, RMI2, CHAMP1, NUAK2, HOXD10, FRAT1, NOVA2, H3Y1, NPL, PKD2L1, ZNF326, ITPRID2, ZIC1,
SERPING1, POSTN, GADD45B, GBE1, KLHDC3, PDGFRL, CDC50B, EEF1AKMT4-ECE2, HBP1, THBS1, RHBDL1, KCTD14, GJA5, HLA-B, HOXB5, ZFHX4, NHSL2, LGR4, CPED1, MOV10, ZNF776, LRRTM4, RPS11, APOL3, CSH1,
FOXL2NB, MRPL57, OTOA, PRMT2, POU4F1, GPX1, UCMA, ZNF155, IRX6, NIPAL4, ARGLU1, PTPRD, ARMCX2, STX18, PROSER1, POU3F2, C18orf32, RPL41, PPME1, SEM1, ATP5F1B, TSC22D3, MCCC2, DDR2, LOC102724023,
FADS2, WASF3, NYAP2, FGF5, UBE2L6, KCNJ2, CYP2A6, SH2D3C, PROB1, GDF15, KLHDC8A, ZNF280A, CLTA, MAT1A, RCAN1, KLHDC10, PARD6B, SLC25A15, ERV3-1, CTTNBP2NL, SPIN4, KANK2, JPH1, SLC26A6, KRT28,
GABRA6, MARS1, SERTM1, LRRC8C, XIRP2, MMP12, BOC, SAMD9, SLIT2, CEMIP2, SYNM, RHOC, VCAN, YOD1, TAC1, CDK6, BRD2, FTMT, SNCA, ID1, SLC9D1, SLC44A1, SHOX2, CNN1, TSPAN31,
BAMBI, IER2, TLE4, RNASEH2A, KLHL24, GRIA4, EYA4, SLC44A2, SRPX2, SLC6A3, ITM2C, BEX3, ARID3A, S1PR1, INKA2, COLGALT2, PCDH9, TSC22D1, CPA2, MPP3, AHCYL1, PSME1, SHISA3, NBEA, SAP18,
ZNF738, THNSL2, CACNG6, CHAC1, HOXD8, LGALS3BP, PHGDH, NKX2-1, C1orf198, ZNF516, LARP6, SRSF5, LRRC8B, POU3F4, CALCA, MYL6B, SNRPD2, NETO1, KLF9, HMOX1, DYNLT4, ALPG, QPCT, LACC1, CCND2,
JAG1, DLX5, SAA2, SYF2, MCL1, WDR77, NME4, ERVMER34-1, CABLES2, COTL1, ACTN3, ATF3, GSAP, LIMD2, PCDHB16, STON1, F2RL2, NEO1, DBX2, MEF2C, SNAI2, DUSP12, USP18, UCHL1, KBTBD6,
CPNE8, MTNAP1, RAB9B, FREM1, FOXC1, RTL5, LHX8, SIX1, MAGEH1, CLDN8, EPB41L3, FBN2, HELT, IFITM3, B2M, PPP3CA, RBPMS, UBAC2, IKZF2, SARS1, VGF, GRIN3A, ALDH2, UNC119B, XBP1,
COL6A3, DIPK1B, DCT, CTTNBP2, SESN2, UBL7, PDE1A, FTH1, WBP2, DDIT4, ARX, MARCHF4, MYOF, TSPYL1, NDUFA8, COBLL1, HTR1A, CHRNA9, POLE3, LMO4, KBTBD13, TSPYL4, FILIP1L, SEMA6A, PDLIM5,
STC2, SP5, RFPL1, SAXO6, CP, ANK3, NFATC4, MAPK8IP2, IRX3, UACA, CKAP2, SLF2, PDAP1, MYL7, RFLNA, USH2A, ANXA5, HEXIM1, RANBP1, INHBE, PABPC5, INAVA, MCEMP1, SOCS3, OC90,
NRK, RSPO2, PARP9, TFDP1, MRPL11, ACVR2B, ESRRG, FZD2, DDX60, PDGFD, NXF1, LRRTM1, MAGEF1, FLRT3, RCBTB2, NFKBIZ, UNG, ID4, NFIL3, NKIRAS2, S100A1, CDH2, SLC49A3, CARTPT, PPP1R15A,
ELOA, FZD7, GBA2, CCM2, LOC112694756, ELMO2, LIF, IRF9, TPM1, GGCX, SVIL, TGM6, ATXN7L3B, NMI, SPARC, NELFE, ITGA5, NBPF8, MDFI, RBM8A, VCL, PTH1R, PBX3, RGS2, PSG4,
GPAT2, ZNF681, ABCD2, CRABP2, PSMC3, SNX7, TMEM37, SLC25A24, HOMEZ, NAB1, VNN2, IGF2BP1, ADM, GPRIN3, ZCCHC8, TMEM200C, PRAMEF14, IFIT3, DDIT3, POLR1D, CD248, CSF1, COL1A2, KRT222, ZNF835,
BBC3, SPAG7, SSU72L2, MLLT11, RGS3, IFITM1, FERMT2, STX17, DCLRE1B, FOXG1, CNNM1, MAP2K6, TIGD2, NR6A1, FN3KRP, CCNG2, TRIML2, UBFD1, CD40, SOCS1, ADAMTS20

Down-regulated or lower (776):
CSPG5, SACS, VPS13B, SLC36A1, FBN1, YTHDC2, SOBP, TAGLN2, NBAS, GALNS, ARHGAP26, DEF6, KCNK6, FZD8, CSPP1, CFAP263, KMT2C, LHFPL2, SERINC5, NUMBL, SPMIP4, GALNT15, COL5A2, ATP8A1, HYOU1,
SEC24D, MAX, MYO5A, SLC27A2, TANGO2, SGMS2, CUX1, SHISA4, LARGE2, GABPB2, PHLPP2, CPT1A, HJURP, MAP9, UBR5, MAPT, AOPEP, ANKS1A, NT5C2, MTR, DPYSL3, TMX4, SHCBP1, ISM1, MLH3,
KATNIP, NUP98, HERC5, RNF212, DNAJB11, FDX1, SLC16A2, APP, STK39, DNAAF9, FAM111A, SHTN1, DNAJC6, BAZ1A, IFNAR1, PDPR, TJP2, HIVEP3, CD2AP, LHX6, CTNNA3, CDS2, MTAP, MAP3K14, NOA1,
LIPG, TAFA4, ADD2, STEAP3, APLP2, MCUB, RAPGEF6, LRP12, TBC1D30, MAP3K21, HSPA4L, PRNP, ATP10A, IMPDH2, ITPR1, P4HA2, ITPKA, OSBPL3, ARHGAP10, ADCY9, FGF10, PXMP2, EML6, TEX2, ATP2A2,
TBC1D9, H3C13, PABPC4, CAMK4, UBE4A, MICAL2, TBC1D1, SAMD8, MORC4, OGFRL1, EPHA6, SYT7, NPEPPS, SUSD6, SH3D19, DOP1B, DTX4, PPFIA1, GMEB1, MCPH1, TAF4, HOXC10, CKAP5, CPNE3, SPTLC2,
PCDH18, KCNH3, ANKRD50, DOK4, MIA3, ANKRD17, H2BC11, ARHGEF10, LAMC3, TP53INP2, OCLN, SYTL2, TYRP1, NAAA, CANX, MTCL2, SLC4A11, TULP4, MMP10, ANKRD34B, PDP2, MDK, AK4, PTCH1, NBPF1,
FKBP5, KIF26B, RASSF2, TAFA1, BICRAL, PIP4K2A, ALDH5A1, RNF4, BBX, GSTCD, C1QL4, SLC24A4, ANKH, SRPRA, CCDC88C, SYCP2, BMPR2, CHMP4C, MICU1, SEPTIN12, ZFYVE9, TDRD3, MTMR12, TRAM2, GOLIM4,
H2BC13, TLE1, ACSL1, LPAR3, CADM2, CREBZF, SLC29A1, TIMP1, PLBD1, RCOR1, NSUN2, OSBP, HOMER2, DUSP6, DKK1, COL3A1, SYN2, DHCR24, SQLE, TRMT6, CBLN2, H1-5, FERMT1, ABL2, HTN1,
IGFBP4, LEMD3, GALNT18, CDC42BPA, EDEM1, PHF2, TRIM24, TSPAN9, JAK1, OPN5, PTDSS1, KDM4C, FAM120A, NOL8, PDCD11, ALPL, ADGRG6, CRYBG3, CD36, DHCR7, GOLM1, TPX2, PRKCE, GPBP1L1, H4C15,
STXBP6, EMSY, ABHD2, GRIN2B, KHDRBS3, PCOLCE2, H2AC14, KIF4A, ATP2B1, UBASH3B, DHX33, IL17RA, H2BC18, TBC1D20, SMYD3, SNX16, TRIO, GPR137B, R3HDM2, ZMIZ1, H2BC17, TMEM67, KNSTRN, FBXL16, NCR3LG1,
DENND5A, PPARGC1B, LPXN, IGF2R, MFSD2A, NOVA1, GATAD2B, TCF20, TASOR2, REV1, CCPG1, STXBP2, KANK1, SAMHD1, VSIG2, TPR, PLS1, FOXJ3, ZC3H12C, CFH, UBE2Q1, SLC23A1, ATP2B4, LRRC1, MYT1,
EFCAB5, ATRN, ZC3H11A, UBE3C, ITGA6, H2AC6, ARHGAP20, SIRT1, SATB1, SLCO4A1, SLC35E4, LURAP1L, MCM8, PRKAG2, STOX2, ADNP, USP32, ZNF236, CLSTN3, NUMB, MGAT5, SH3RF1, TMC3, ANKIB1, CEP350,
WLS, SLC39A11, DMKN, DBNDD2, H2AC11, TENT4B, AFTPH, PCDHGC3, SLC25A29, GLRB, BACE2, CDK5RAP2, PODXL, TTYH2, PDGFA, FANCC, TRIP12, CRK, BRWD1, GIT1, PIK3R1, ANO6, SPRYD3, UNC13C, LRRFIP1,
NBPF10, SOX13, ATXN7, OSBPL6, VDR, NOMO1, HS6ST2, MARCHF8, TEAD1, SSH2, SRGAP1, GNAL, RTL6, H1-2, TERF2, PRKAR2A, FILIP1, ANKRD13B, SCGB1D1, ZNF704, DKK2, EBLN2, TNKS, GPD1L, COL23A1,
GPRC5B, SH3BP1, COL12A1, MLEC, IQGAP1, FBXO11, TMEM26, ZNF589, TUBB2A, KITLG, CACHD1, PALM2AKAP2, NAV1, SON, ITGB5, COL11A1, MOK, ST3GAL1, ITPKB, REV3L, ZNRF3, TANGO6, SFMBT2, HECTD1, VGLL3,
MICB, MYEF2, SMCO2, DOC2B, SOSTDC1, APOBEC3B, CA12, KCNJ11, FAM174A, GOLGA1, APBA2, RELL1, ABLIM1, CTSZ, AFF1, MAP3K5, UBQLN1, GABRA5, SLC45A4, TBC1D14, SNX30, PTPRJ, CD70, CDK5RAP3, MAN2A1,
TFCP2L1, SH3RF3, PAXIP1, CFHR1, HIPK2, UGGT1, SOCS6, PPFIBP1, MED13, MMP12, NUCB2, USP48, ADGRE2, CREB3L2, ECHDC2, CACNB4, TOR1B, NEXMIF, FGF1, DNAJC12, STOM, BRI3BP, WIF1, CRTC3, PRRC2C,
FNDC3B, PYDC1, TWIST2, GAN, PDIA6, KIF23, DYNC2H1, SMIM7, EPB41L4B, PAPPA, CALCRL, CTSC, RPS6KB1, MED12L, CHD6, CDC42EP3, SLC4A4, TGOLN2, SOX7, GDF11, SFT2D2, OSGIN2, PCGF6, MEOX2, EPHB2,
VEGFC, CLASP2, H3C7, PCDHGA10, ZYG11A, PRPH2, SEMA4F, SCD5, FAM9C, EYA3, TNFRSF21, ATAD2, TMSB4X, FAM169A, KCNIP3, KIF1B, ESYT1, CCDC112, PIGC, H2BC5, TTL, SYNE2, ANTXR1, SMARCC1, AMIGO2,
SPRY1, XPNPEP3, NPC1, TRAK1, MLXIPL, DSTYK, LNX1, HERC1, ZDHHC5, PITRM1, IL17RD, PDLIM1, H2BC26, EGR2, PTK2, ITPR2, CDR2, SENP6, NIN, ZFP91, ARRB1, UBR2, ARL13B, PPP2R5A, KLF13,
CITED2, NT5DC3, CLMN, USP43, TP73, CHST6, MLLT10, PDGFC, GOLGA8B, MMP3, H1-4, H2AC25, RRS1, ASH1L, TTC39C, LYST, MMP16, DCAF1, TOX2, AACS, OSGIN1, ACLY, SCARB2, ASXL2, MDN1,
WASHC2A, NTN1, CRACD, ALCAM, DOCK11, BLTP1, ZBTB7A, NPTX2, RTTN, WNT10B, EDEM3, LRRK1, DDX46, STXBP1, ZBTB11, ZFAND4, CARMIL1, NCOA3, NUDT3, DIP2B, HTR1F, RNF157, TANK, SEPTIN3, CNST,
MGA, RAD50, KIF13A, CNNM2, B3GNT2, SPATA13, SLC9A7, PDIA4, MYORG, FAM168A, MTDH, ARFGEF1, DCAF7, MFAP3L, GFOD1, MAN2A2, CA13, ZDHHC23, SIPA1L1, CERS6, KDELR3, TSLP, HSF2, SLC7A6, INO80,
STARD4, MTFR1, SEMA3C, ITPR3, DDX42, H2AC21, ROCK1, SH3BP5, NSD2, UBE2Q2, MGAT5B, PDZD8, BMAL2, PTPRA, ERC2, CXCL16, ZNF217, EOMES, HECA, LRRC7, TPSG1, LNPEP, MMP1, MACF1, NPAT,
TOGARAM1, HIC1, PDXDC1, SLC39A4, CCNI, SPTBN1, H2BC15, PRR14L, LRATD2, NCOA2, GULP1, ARHGAP22, MMAB, WDR72, FDFT1, RNF111, ICOSLG, RCN3, SGCA, ONECUT1, NKX2-5, AGTR1, SNTB2, SPIRE1, CORO1C,
RIPK2, AHCY, NSMAF, ABHD15, RABGAP1L, TTLL7, SCRN1, KRT18, PXYLP1, ZBTB4, TMEM64, HNRNPH3, RDX, GPHN, GNL3L, PLPP2, MEIS1, TLE2, MSH5, LMLN, CENPL, TDO2, TLR7, ANKRD18A, FKBP1A,
ADGRA3, PRKDC, SETD2, FAM120C, CLEC1B, PTPN14, SMG1, PYGL, TBR1, PCED1B, P3H1, ATXN2, SEL1L, NNT, NR2F2, INPP5A, MCOLN2, NFKB1, TNFRSF19, ZCCHC2, ELAPOR2, CDK13, TMEM131, GNAI1, HSPA5,
ZDHHC9, MYH10, AADAT, TICRR, MAPK15, LRP8, TAOK1, TRAPPC6B, MYO6, TMEM131L, MCC, DOCK1, RFX7, CYP26B1, ARID5B, TJP1, CORO6, FXYD5, NFIB, SMAGP, TLR8, NECTIN1, INTS2, PNPLA5, TACC1,
PRKCB, CAMSAP1, NRBP1, HSP90B1, H2AC7, POU1F1, CTNNBL1, NUDT19, MOCOS, PFKP, ATM, DECR1, MYO9A, MSRB3, KIAA1549, DCLK2, REST, ACSS1, DOCK5, PDE4D, H2BC4, ADCY8, KIF15, TNRC6A, TBC1D12,
LYN, PLP2, PRPS2, LARP1B, BMP7, PTPN11, ELK4, H1-3, SEMA3D, MLKL, GLDC, GPC4, AGO2, GUCY1A1, ARL4A, CBL, PUM1, PHC3, STK35, PCDH17, CTNND1, KIF3B, THOC2, CLSTN1, NPAS2,
ARG2, EEF1A2, AKAP12, SLC12A2, CYBRD1, FABP5, CD63, ASPM, ABCC1, GFPT1, BHLHA15, PTPN3, ASAP1, AIF1L, HOXB13, KCNG1, PAPSS1, MANBA, AGPAT3, CDC50A, PPP2R2C, PCDH10, SND1, PABPC1, KCNK9,
ANKMY2
